GSE195663 0 V 1 CISPLATIN HUMAN
Homo sapiens, Enrichr library RummaGEO DrugPerturbations 2025

Study: GSE195663
Set type: genes differentially expressed after treatment with a drug or compound
Resource: https://rummageo.com/

Up-regulated or higher (661):
STEAP3, MAP3K12, RAB15, POU3F4, C22orf15, TSC22D3, FHIP2B, OXTR, SHPRH, FOXH1, ANKRD36, NRSN1, H3-7, GRIK5, ATF3, BTN3A2, C1QTNF5, FMNL1, RCBTB1, NRARP, CFAP276, SLC25A29, TESC, HSBP1, TYK2,
HIBADH, TMEM120B, SELENOW, FRG2C, IER3, PI16, TSGA10IP, BAIAP3, ATP5F1E, RGS9BP, TRAPPC1, PLEKHB1, EML3, PAIP2B, MT1G, ACP4, GGCX, CALML6, TOMM40L, KNTC1, PEBP1, CIMAP1A, RAB29, SRSF7, MATCAP1,
CD27, NOTCH4, ATG16L2, KATNB1, PLCB3, RHBDL1, H3C7, CRAT, PLK2, C12orf75, FSCN3, SCN1B, STARD4, POU3F1, CXCL6, LENEP, STYK1, ZFP36, VANGL2, GPR162, SULT1A1, H1-1, CENPX, DOC2B, PNPLA7,
SGK1, ACBD4, PHB2, NDUFB10, HBEGF, S100A1, TRIM46, CRYL1, OVOL1, ARHGEF25, HES7, SFRP2, ATAT1, HRH3, ARHGAP33, HSPA2, ENO3, RBFOX3, HACD3, CIMIP2A, IL18R1, SNX32, PHYKPL, TBC1D16, RHOB,
PHF10, H2BC14, IL13RA1, SLC4A11, TMEM38B, GARIN4, TNNI3, ACY1, RAB13, TUBA1A, MXRA8, FOS, ADM5, PSMC3IP, SLC25A22, UQCRQ, HSPA1A, MAOA, METTL27, ATOH1, FSCN1, DHRS11, LYRM9, FBLN7, HDAC11,
PRAME, IER5, SLC19A3, PIANP, GATM, GSTM4, HCN3, DGAT1, DSG2, JUN, PPIP5K1, COX17, DIPK1B, BBC3, SHKBP1, SGCE, HES6, C20orf144, GRID2IP, PHKA1, CENATAC, RHOV, ADGRE5, DDX43, VEGFB,
DLX5, FRG2, RHOBTB3, CELF3, TSC2, MAP4K2, CLEC5A, SPSB2, PELI3, INSM2, SCD, TUBB4B, MEX3B, SPATS2, KCNA3, TTC34, STARD10, MTURN, RASA4, GARIN5B, SDC1, ITGA1, ARHGEF37, RASL11B, ATP6V1G2,
CCDC88B, TRIM14, GREP1, TNN, MXRA7, TRIP6, GSDME, GPR155, PROCA1, IDH2, CNIH2, MXD3, UAP1L1, TENT5B, MORN4, PPP1R3C, TMEM95, DNAH2, SP7, LRSAM1, DISP3, ACAA2, TMEM123, TBKBP1, H2AJ,
SCRN2, MPIG6B, ASPA, SURF1, ADAM9, CCND2, RPS6KA1, RSRP1, STX16, AGRP, TMEM106A, UBB, XPNPEP1, OTOA, HHEX, ARHGAP8, HPSE, SLC26A11, C12orf57, C19orf85, TMEM212, ECHDC3, TUBB2A, INPPL1, PLSCR3,
OR6B2, CCDC24, APEH, BTBD19, TMEM101, MSX1, HAMP, TOB1, YBX2, AGAP2, ABCA5, GGCT, RGS2, NR4A1, SIGMAR1, SLC35G6, NPRL3, CATSPER2, ERMP1, PRAF2, SNPH, MDFI, TMEM106C, C11orf96, DDIT4,
TUB, RGL3, FAM171A2, KLC3, PRSS12, ACSS3, CSAD, SNX24, SNAI2, PER3, MAZ, CXCL5, CARNS1, COL23A1, NUP210L, SCRN1, PDK2, PROM2, TOM1L1, SLC25A23, SLC27A1, DALRD3, CNDP2, NOP56, AP2A1,
IL22RA1, SOX9, GATA1, ANKRD30BL, AGER, HEXIM1, SRPK3, CHRD, AKAIN1, CRMP1, NFIX, AMT, ACAP1, AIFM3, HOXD10, DLX3, CUEDC2, TUBGCP6, EPB41L2, CORO1A, PKN3, EFEMP2, TIPE1, CKB, MLLT6,
TTC39B, GSTM2, CITED4, FER1L5, ADGRA2, PPP1R27, BRSK1, PPP3CA, LIPE, SLC25A27, TSPYL2, KCNH2, SNX22, NBDY, MUC5B, NUDT22, NME2, SUMO2, MAMDC4, HLA-DOA, TNF, RNF225, COL6A1, GRAMD1C, RAB26,
DZIP1, CHRNG, SEPTIN1, OR7C1, ITGB7, PTGR2, PIDD1, LOC102724560, BTBD18, ERBB2, MAN2B1, ALAD, GPR61, PITX2, LPL, BTG2, TIGD1, HMBS, TSPAN7, WBP1, MUCL3, PIK3R2, H4C15, SGSH, FAM156A,
CRLF1, GADD45B, ANKRD34B, TMEM74B, AK3, PTCRA, CEACAM1, PCDH8, RASL11A, GPR84, EIF4A1, AP1S1, TTC16, NMNAT2, ALDH18A1, MSH5, STX10, VAMP1, IRAK3, CACNA2D4, CHRNB1, RASAL1, AP1B1, RASSF4, MYL6B,
GJA9, GOLGA8T, CEBPA, SNAI1, ERCC2, PCDH18, STK4, STK16, AKT3, RTEL1, NANOG, MOV10, VMA22, TAGLN3, SLC24A4, RRAD, DCDC2B, PITPNM3, NBEAL2, TEX44, DEPP1, PHC1, RTN2, MT1E, PLEKHH3,
TLCD2, XIRP1, CHD3, WDR38, SYNGAP1, ACHE, NBPF26, FKBP11, APH1B, APBB1, DNAJA4, ARHGAP30, CAPNS1, ARHGEF40, KCNJ6, SMOX, SP6, CUL9, WNT10B, SUGP2, LRRCC1, OCRL, MMP11, MUC1, SOX17,
BACC1, TPSB2, GSTT2B, TRPM5, SFT2D3, H2AC14, FOSB, PEAK3, UNC119, IGFN1, NKAIN1, PKD1L2, HDAC1, SELENON, ANO5, CCDC9B, STPG3, TMBIM1, CPT1C, SEPTIN5, BOLA3, KDM1B, ICAM5, NIPSNAP1, ZNF467,
MMD, LRRC20, NPAS4, DNAJB13, GNAS, MAGEB6B, HBB, GADD45A, DOCK6, SMIM33, CIROP, MAPK12, OR10Z1, PLA2G12A, WDFY1, SLCO4C1, WDR97, TTYH1, PAICS, GPR85, PANO1, DPEP2NB, EGR3, ALDH3B1, OR2D3,
TRAF3IP3, RASSF6, SEPTIN3, PRSS33, RPS2, IER2, PIGZ, ABCC3, B2M, CACNB3, LMAN1, RASA4B, ANGEL1, COL4A5, CNTN1, MOXD1, SOCS1, PLXND1, SEMA3G, MAFB, GABBR1, MT1X, PIP5KL1, CRELD2, DDR1,
H2AC11, MSMO1, TRNAU1AP, PKNOX2, ARMCX2, KNDC1, PNKP, TMEM8B, POLR2J3, TBC1D8B, APAF1, MYO18A, GCDH, GATA2, NRBP2, CLSTN1, HLA-A, ARL4D, LZTS3, TRAF7, SCIN, ADAMTSL4, ABHD8, NFATC4, NPPC,
FAM149B1, RADX, C8orf33, SHCBP1L, TMEM72, AGTRAP, LBHD1, SLC25A35, SYCP2, RGS16, CSKMT, GPX3, WNK3, WDR74, TMEM107, FAM219B, CYFIP2, KRT18, CNPY4, DYNLT4, ENTPD2, RPS27, OR10AD1, RPLP2, DGKA,
ERBB3, DLX2, UGT8, SEBOX, CPA1, CNTNAP1, KANK3, GGT7, EIF5AL1, UBE2S, DYNLT2, BDH2, EFCAB12, PPY, RBL2, COX15, MAPK13, PIM2, APOM, NCMAP, PSME1, FGD1, RUSC1, ULBP2, EGR1,
CABLES2, LILRA6, H2AZ1, CLDN9, ID4, ZNF296, MUSK, ZBTB32, AP2B1, PMAIP1, MLEC, COXFA4L2, SLC22A10, HOXD1, TMEM9, HOXD8, WDR27, LONP2, CCN2, GLUL, KCNJ2, STARD5, SPATA3, SOCS3, CDHR5,
TNPO2, PLD2, F2R, ARC, NIBAN2, EHBP1L1, GAREM2, BEST4, NDUFAF3, NEUROD4, PRR20E, RNASEH2A, GGN, TRIM6-TRIM34, CMBL, MUC19, RDH5, HSP90AB1, SYNGR3, MCOLN2, HFE, RNF222, SPDYE2, GALP, ADCY7,
H2BC26, PACS1, CGB2, SUCLG2, TSPAN31, CARMIL3, ACKR5, SHISA2, HSD17B8, MAPK11, EIF4A2, TCEA3, SLC2A14, FKBP10, OR10A3, EZHIP, GRAPL, SLC10A1, CORO6, ATP5MG, DYNLL1, CHORDC1, MTA1, PFKM, THTPA,
TRIM72, MILR1, TMEM63B, ENGASE, NKTR, MC5R, GNG7, CYCS, CCDC200, CD151, FASN

Down-regulated or lower (886):
NFYA, MRM2, CANT1, USP32, NUP50, LSG1, HNF1A, ZNF547, ZNF223, ELF2, TYW1B, LIN52, PLAA, CCNT1, ZFP57, TMEM140, ZNF566, ZIM3, HYLS1, ZSCAN29, REPS1, CDKN2AIP, MAP4K5, ZNF507, DEDD2,
SSH1, TTC1, ZKSCAN2, DGKG, ZNF92, PIWIL4, ZMYND8, GNA13, PHAX, ZNF772, GGPS1, ZNF263, DDX20, ZFYVE26, PSMD5, SLC12A2, PHLPP1, RBM12, SEC23IP, RAB1A, SDF2, CEP76, PIK3C3, SLC25A38, AHCTF1,
PTPN21, TICRR, ZNF41, COA7, GOLGA1, DHX33, MUL1, ELOA, RAB21, ZCCHC14, CDK13, ZNF100, NOCT, PRKRIP1, RBM5, ZNF229, ING3, CCNT2, SPNS1, USP1, MB21D2, MTHFSD, ZNF615, HDAC4, WDR47,
EAF1, SP3, OBI1, CLDN18, ZNF302, GNA12, DCLRE1C, SHROOM3, DDX42, ZNF416, AAR2, PGBD2, NRF1, FGF9, ZSCAN20, SCYL3, NUP62, ABL1, SAYSD1, B3GNT2, GINS3, MED9, DIDO1, GZF1, NECAP1,
ZSCAN21, VAV3, TET2, LIN54, ASB7, PIK3R3, ZNF525, BDKRB2, KMT2E, ZNF23, PANX1, ZNF592, CCDC12, TOPORS, GALNT10, CTCF, MECP2, TRMT10C, SLC39A9, ZNF33B, SMIM12, RASAL2, RAB35, TTLL11, PNO1,
VCL, ATOSA, PELO, ZSCAN25, RIOX1, NR3C1, SLX4IP, TBPL1, LCMT2, ZNF142, SEC62, TBC1D14, GDPGP1, RABIF, PKN2, JADE3, ZC3H4, USP42, BCL7B, DEGS1, ZNF235, ICE1, PLEKHM1, CUL2, CORO1C,
NKRF, SLC30A6, ZFYVE1, JRK, ZNF384, SENP6, TGFBRAP1, FAM117B, NPLOC4, AKIRIN2, ELF5, BAG5, TADA2B, WDR43, UBTF, BAHD1, TRAPPC8, EPC1, GUCD1, USP37, ZNF200, USP12, POM121C, WDR82, ZNF765,
LNX2, RUNDC1, BAZ1B, CBLL1, RELCH, ZNF251, STX12, MOGAT1, ETV3, TRIM32, ELOF1, ZNF16, TMEM248, MAP3K1, ZNF585B, CHPF2, CSTF1, LMTK2, KANSL2, TRIM26, FUBP1, PTPN2, RMP24, WDR70, ZNF35,
FKBPL, VANGL1, ROCK2, SON, BTBD7, UBE3A, RNF2, GEMIN4, ZNF562, MED17, SUGP1, ESS2, FIGNL1, ZHX3, URGCP, EGLN2, ZNF544, ARHGAP26, RAB38, TOR1AIP1, RNF185, ZNF518A, NIP7, QTRT2, ANKRD17,
DDX52, USP6NL, SPAG9, DUSP4, ZNF736, KLHL25, ZC3H12C, NOL11, CCSER1, AMIGO2, ATP5MF-PTCD1, DAGLA, PALB2, CDCA2, ASAP1, PCNX4, CAMKK1, ARHGEF18, ERC1, NXT1, ERBIN, UBTD2, CCDC186, ZNF582, PPP1R3D,
MAK16, WTAP, ARF6, RBM10, ZNF124, COLEC12, GSK3B, LYN, KLHL21, ZNF420, SKIL, CAMSAP1, MYNN, SAP30BP, BCLAF1, ZBED8, GLCCI1, TLK2, ZNF530, PDIK1L, RBAK-RBAKDN, ETV6, ZNF282, ZKSCAN5, ZNF189,
NAA60, ZNF441, MTG2, ASXL2, PPP1R12A, ZNF620, TFB2M, RABGEF1, UBIAD1, LLPH, ZNF746, PIK3CB, FOXP1, ELL, DAAM1, MACC1, PDPK1, COG2, NFX1, ZNF687, TOE1, ZNF813, YTHDF2, ADCY9, STK17A,
CYREN, MIER3, ZBTB33, ZNF614, SPAST, RTL6, ZFX, TIRAP, SRRM4, THNSL1, TMEM186, ZBTB24, AHRR, ASB8, SETMAR, ZZZ3, DTNA, PHF12, SCAF8, TXNL1, C2orf42, PPP1R8, ZNF134, ZNF622, POLR3E,
ATXN7L3B, SLC41A2, ZNF776, ZNF780A, EXO5, SYNCRIP, ABHD17B, NAA35, CENPL, MAP3K14, FZR1, SNAP25, USP38, KEAP1, SPTY2D1, PICALM, PIAS1, ZNF107, SSH2, RNF139, TRIM21, PPP6R3, SHOC2, XIAP, THAP11,
SECISBP2L, GDNF, PDE4D, UNC50, IRF2BP2, BAG4, RSU1, NAV2, NRBF2, GEN1, TOLLIP, CDC73, IL17RA, HASPIN, SMG9, AMBRA1, CXXC4, OPA3, CDV3, ZNF607, ZNF644, CDK12, RNF25, PITPNB, ADNP,
ISCA1, FBXL14, BRD10, ZNF202, EPC2, WNT5B, ANGEL2, IREB2, ZNF565, JADE2, RIPK1, ZNF281, ZNF567, ZSCAN32, SMG8, YY1, PELI2, C19orf47, ZNF436, ZNF429, ARID1B, ZNF260, TTPAL, SKI, GLRX2,
ZNF718, HPS6, KIAA0232, ZFP91, BRPF3, BRD1, DISP1, GTPBP8, DCLRE1A, INSR, FBXO34, RBBP5, TRMO, TENT4B, ATXN7L1, GTF2A1, SRCAP, KDM2A, DNTTIP2, ZNF470, UTP15, KBTBD7, N4BP1, FGFR1OP2, ATP6V1C1,
ZNF319, UTP25, ZNF268, PSMD12, GXYLT1, CDC5L, ZNF549, NFXL1, SMAD7, EDC3, LRIF1, UTP6, ITPKC, TJAP1, ZNF529, ZXDB, OTUD7B, TXNL4B, FNTA, SHLD3, PSPC1, ZFP82, PHF23, CYRIB, RIN2,
WWP2, ZNF543, ZKSCAN4, ZNF75A, USP14, POLR3B, ZNF486, SVIL, E2F3, PAGR1, CPSF6, THAP12, MAU2, ZNF180, UBAP2, TUBD1, BEND3, ZNF84, ZNF786, VPS18, FAM111B, PSMD3, MARVELD2, INO80, LIN9,
ZNF304, NSUN3, FRS2, BRF2, CYP20A1, MARVELD3, PUS3, HNRNPUL1, RAPGEF2, SOX5, WDR33, CAPZA1, SNRK, SOCS4, THEM5, HELQ, RGMB, ZNF148, ZNF551, LCOR, ZNF320, GFOD2, KIN, PHC2, SP2,
DNAJC5, WDR20, CERT1, SLC35A5, FNIP1, ZNF641, MARCHF7, ZNF236, MARCKS, HNRNPU, ZBTB7A, KBTBD8, R3HCC1L, MIMS1, STX18, ZFP30, NKAPD1, LANCL2, PPP4R2, TADA2A, CSNK1D, PPP3R1, PLAGL2, CDCA4, KBTBD11,
ALG11, PTCD1, FBXL18, ZBED5, TSPYL1, PLEKHM3, C1orf116, TMEM127, TLE3, BRMS1L, CCDC90B, LYSMD3, VPS26A, EIF4ENIF1, ZNF777, SLC20A2, ZNF485, ZNF283, VEZF1, AKAP3, RPP14, ZNF624, MPHOSPH10, VAPB, SMARCA5,
RIPK4, ERCC6, SNX16, C21orf91, KCNK13, RAB9A, PANK2, RAB14, MFAP3, FAF2, SYNM, CHRAC1, RAB23, SDE2, REV1, SETD2, MCPH1, PPP2R5E, NUP54, ZNF770, TJP2, FBXO10, CCDC97, AFG3L2, ARID4B,
MRTFA, ANKRD13C, SULF1, MBD4, NUFIP1, PWWP2A, CREBBP, TTC39C, PYM1, FDXACB1, ATF7, FAM13B, ZNF678, OSBPL8, IKZF5, PIK3CA, ZNF324, SDAD1, KCND2, CNOT6L, CRNKL1, MYO1B, LATS1, PIK3R1, ZNF674,
JUP, AKAP10, PCYT1A, CGRRF1, ZNF689, ZNF253, PRG2, ZNF888, DDX6, EXOSC6, ZNF136, ZNF778, OPRD1, RPP38, SNX13, ZNF506, ZNF10, SOS1, TIPARP, PDS5B, INKA2, MAML1, PAFAH1B2, BICRAL, FBXO28,
BCL2L13, ZNF7, FERMT2, MAD2L1BP, YTHDF3, INTS15, ZNF484, ZFAND4, TRAM2, SIK3, IP6K1, TRIM56, PYDC1, CUL1, MRPS18A, YIPF5, PARS2, DSTYK, ZNF426, BTBD3, ZNF212, GNAI3, MIURF, CNKSR3, DBR1,
TEX10, ZBTB7C, AMMECR1L, SLC30A5, PPHLN1, SGMS1, MACO1, ZBTB1, FBXO30, RIMOC1, SAFB, PHF14, PPM1D, SLC25A44, WDR89, MAP3K2, KLF3, NACC2, TIGAR, SDR42E1, SCAF4, CRK, RTF1, SRSF3, MSL2,
CHST10, CSTF3, DCTN5, U2SURP, ZNF367, TNFRSF21, CSNK1G1, TNFRSF11B, CAPN13, GTF3C4, ZNF273, RDH10, SNIP1, MAEA, TMEM200C, RAPGEF6, ARTN, ZNF140, WAPL, EWSR1, ZNF740, STK38L, BFAR, CCNYL1, ZNF160,
SMARCAD1, NBPF1, TWNK, ZNF398, TRIM27, TMEM185B, ZNF48, KCNE4, ZNF383, ZSWIM6, SMIM31, ZNF91, ZNF345, DCLRE1B, MFAP1, GOSR1, ZNF45, PPARGC1A, RETREG3, THAP1, SH3BP5L, CHAMP1, ZBTB35, KBTBD2, LEMD3,
NOL9, ZNF800, TRIM33, ARMC7, ZNF587B, KTI12, EXOC8, WIPF2, HARBI1, INTS5, HMG20A, RSBN1, SAFB2, ZNF623, NCOA5, THBS1, MBNL1, ZNF85, ZBTB34, DNAJA1, ZNF28, UTP23, FASTKD5, SNRNP35, FZD6,
PDK4, UBE2O, DYNC1LI1, ZC3H13, MRPL44, ADPRS, SOCS6, DYRK3, ACTR3, RIC8A, VKORC1L1, CDC27, RNF146, KLHL18, TNRC6C, LRRC8D, ATP2B1, ZNF407, C6orf62, RORA, SAMTOR, ZSWIM3, TMEM11, BCL9, ZBTB40,
LRRC8B, MRFAP1L1, ZNF155, PLEKHF2, PDCD7, RBM27, NR0B2, CRAMP1, IBA57, RPRD2, RAB7A, SYTL2, CAB39, TFCP2, TRPV3, YJU2, ZNF721, DGCR8, ZNF350, BTF3L4, RAB22A, AP1G1, PAFAH1B1, ZNF570, SENP1,
C2orf69, ZNF225, THRAP3, DCTN4, RRAGC, TP53RK, BAALC, HMGCR, SPPL3, POLR3C, KRR1, BCAS2, ZNF43, KANSL1, NUP153, KAT6A, TRIM24, PHAF1, MTRR, PSMC2, ZSCAN22, ARHGAP20, TADA1, PAPOLG, TRIM13,
ZNF502, SLC45A4, THAP5, PRMT2IP, ERMAP, KCTD5, RBM7, AFF1, ZNF761, RNGTT, GAREM1, ZNF174, RBM23, TJP1, CENPO, RNF34, CCDC127, ZNF480, ZNF791, NOP16, BAZ2B, ZBTB14, SLC25A32, E2F6, ABL2,
UBE2G1, ZNRF3, FBXL3, ZNF101, DYRK1A, ZNF14, PROC, LRIG2, DENND4A, KAT6B, INIP, RBMS1, ZNF845, GCLM, GARRE1, NRIP1, MEPCE, WBP1L, SPOP, YARS2, MTMR10, PUM2, CHD8, MRM3, ZNF394,
CHD9, ZNF561, BBS10, ZNF274, POLR1D, ATP6V1B2, RDH14, ENTPD7, ARL8B, POLR1G, UMPS
